Organism: Homo sapiens
Source: Enrichr library LINCS L1000 Chem Pert
Set type: genes differentially expressed after treatment with a drug or compound
Resource: https://clue.io/

Up-regulated or higher (97):
- PRPF4 (pre-mRNA splicing tri-snRNP complex factor PRPF4)
- INHBA (inhibin subunit beta A)
- PMAIP1 (phorbol-12-myristate-13-acetate-induced protein 1)
- TUSC3 (tumor suppressor candidate 3)
- GSTT1 (glutathione S-transferase theta 1)
- POLR2E (RNA polymerase II, I and III subunit E)
- PDLIM3 (PDZ and LIM domain 3)
- WSB1 (WD repeat and SOCS box containing 1)
- RETREG1 (reticulophagy regulator 1)
- REG1A (regenerating family member 1 alpha)
- NR1H2 (nuclear receptor subfamily 1 group H member 2)
- CLEC2B (C-type lectin domain family 2 member B)
- ACVR1B (activin A receptor type 1B)
- RBP1 (retinol binding protein 1)
- SALL1 (spalt like transcription factor 1)
- SUV39H1 (SUV39H1 histone lysine methyltransferase)
- OAT (ornithine aminotransferase)
- GUCY1B1 (guanylate cyclase 1 soluble subunit beta 1)
- GALC (galactosylceramidase)
- RHOBTB3 (Rho related BTB domain containing 3)
- EGR1 (early growth response 1)
- EGFL6 (EGF like domain multiple 6)
- CHRDL1 (chordin like 1)
- TIAM1 (TIAM Rac1 associated GEF 1)
- TCF4 (transcription factor 4)
- HLA-DQA1 (major histocompatibility complex, class II, DQ alpha 1)
- TMPRSS3 (transmembrane serine protease 3)
- ZEB1 (zinc finger E-box binding homeobox 1)
- RTN1 (reticulon 1)
- CACNA1A (calcium voltage-gated channel subunit alpha1 A)
- TMEM158 (transmembrane protein 158)
- SNRPE (small nuclear ribonucleoprotein polypeptide E)
- P3H2 (prolyl 3-hydroxylase 2)
- TRIB2 (tribbles pseudokinase 2)
- RGS5 (regulator of G protein signaling 5)
- SEL1L3 (SEL1L family member 3)
- EDEM1 (ER degradation enhancing alpha-mannosidase like protein 1)
- BEX4 (brain expressed X-linked 4)
- EPB41L3 (erythrocyte membrane protein band 4.1 like 3)
- DST (dystonin)
- CADM1 (cell adhesion molecule 1)
- LYN (LYN proto-oncogene, Src family tyrosine kinase)
- MAOA (monoamine oxidase A)
- SLC39A8 (solute carrier family 39 member 8)
- UCHL1 (ubiquitin C-terminal hydrolase L1)
- CXCL9 (C-X-C motif chemokine ligand 9)
- GOLGA8A (golgin A8 family member A)
- SORD (sorbitol dehydrogenase)
- NTS (neurotensin)
- BCHE (butyrylcholinesterase)
- HLA-DPA1 (major histocompatibility complex, class II, DP alpha 1)
- ECM1 (extracellular matrix protein 1)
- NETO2 (neuropilin and tolloid like 2)
- ENPEP (glutamyl aminopeptidase)
- PDK4 (pyruvate dehydrogenase kinase 4)
- GPNMB (glycoprotein nmb)
- ATF3 (activating transcription factor 3)
- CRISP3 (cysteine rich secretory protein 3)
- FST (follistatin)
- CDH6 (cadherin 6)
- CDH3 (cadherin 3)
- PRKAR2B (protein kinase cAMP-dependent type II regulatory subunit beta)
- THBS4 (thrombospondin 4)
- SCG2 (secretogranin II)
- BBLN (bublin coiled coil protein)
- ITPR1 (inositol 1,4,5-trisphosphate receptor type 1)
- SOX11 (SRY-box transcription factor 11)
- PLAU (plasminogen activator, urokinase)
- PDE8B (phosphodiesterase 8B)
- H4C3 (H4 clustered histone 3)
- IDO1 (indoleamine 2,3-dioxygenase 1)
- IFITM1 (interferon induced transmembrane protein 1)
- TFPI2 (tissue factor pathway inhibitor 2)
- KCNJ16 (potassium inwardly rectifying channel subfamily J member 16)
- MAGT1 (magnesium transporter 1)
- NRCAM (neuronal cell adhesion molecule)
- SHC1 (SHC adaptor protein 1)
- NIBAN1 (niban apoptosis regulator 1)
- HSPB8 (heat shock protein family B (small) member 8)
- PSMD9 (proteasome 26S subunit, non-ATPase 9)
- EIF5A (eukaryotic translation initiation factor 5A)
- TGFA (transforming growth factor alpha)
- CSRP2 (cysteine and glycine rich protein 2)
- H1-2 (H1.2 linker histone, cluster member)
- ADH1B (alcohol dehydrogenase 1B (class I), beta polypeptide)
- ASPN (asporin)
- ZSCAN18 (zinc finger and SCAN domain containing 18)
- SLC1A3 (solute carrier family 1 member 3)
- CYRIA (CYFIP related Rac1 interactor A)
- STC1 (stanniocalcin 1)
- PFKL (phosphofructokinase, liver type)
- GUCY1A1 (guanylate cyclase 1 soluble subunit alpha 1)
- POSTN (periostin)
- GREB1 (growth regulating estrogen receptor binding 1)
- CFI (complement factor I)
- TMT1A (thiol methyltransferase 1A)
- PCBP2 (poly(rC) binding protein 2)

Down-regulated or lower (80):
- AGTR1 (angiotensin II receptor type 1)
- ATP1B1 (ATPase Na+/K+ transporting subunit beta 1)
- B4GALT1 (beta-1,4-galactosyltransferase 1)
- BLCAP (BLCAP apoptosis inducing factor)
- CA1 (carbonic anhydrase 1)
- CANT1 (calcium activated nucleotidase 1)
- CCL21 (C-C motif chemokine ligand 21)
- CCNB2 (cyclin B2)
- CD164 (CD164 molecule)
- CDC20 (cell division cycle 20)
- CEACAM5 (CEA cell adhesion molecule 5)
- CEACAM6 (CEA cell adhesion molecule 6)
- CLIC5 (CLIC family member 5)
- CLTC (clathrin heavy chain)
- CRK (CRK proto-oncogene, adaptor protein)
- DCN (decorin)
- DEFB1 (defensin beta 1)
- DNAJA1 (DnaJ heat shock protein family (Hsp40) member A1)
- DST (dystonin)
- EEF1D (eukaryotic translation elongation factor 1 delta)
- EIF3M (eukaryotic translation initiation factor 3 subunit M)
- ENDOD1 (endonuclease domain containing 1)
- FAR2 (fatty acyl-CoA reductase 2)
- FASTKD5 (FASTK mitochondrial RNA regulator 5)
- FBL (fibrillarin rRNA 2'-O-methyltransferase)
- FERMT1 (FERM domain containing kindlin 1)
- G3BP1 (G3BP stress granule assembly factor 1)
- GNA11 (G protein subunit alpha 11)
- HBB (hemoglobin subunit beta)
- HDGFL3 (HDGF like 3)
- HMGCS1 (3-hydroxy-3-methylglutaryl-CoA synthase 1)
- HSPA8 (heat shock protein family A (Hsp70) member 8)
- IDI1 (isopentenyl-diphosphate delta isomerase 1)
- IGHM (immunoglobulin heavy constant mu)
- IGKV1-5 (immunoglobulin kappa variable 1-5)
- IQGAP1 (IQ motif containing GTPase activating protein 1)
- IVNS1ABP (influenza virus NS1A binding protein)
- JAG1 (jagged canonical Notch ligand 1)
- JCHAIN (joining chain of multimeric IgA and IgM)
- KCTD12 (potassium channel tetramerization domain containing 12)
- KLF5 (KLF transcription factor 5)
- KLK6 (kallikrein related peptidase 6)
- KPNA2 (karyopherin subunit alpha 2)
- KRT10 (keratin 10)
- KRT14 (keratin 14)
- LTF (lactotransferrin)
- MARCKS (myristoylated alanine rich protein kinase C substrate)
- MRPS2 (mitochondrial ribosomal protein S2)
- MSMO1 (methylsterol monooxygenase 1)
- MYO1D (myosin ID)
- NOP56 (NOP56 ribonucleoprotein)
- NSDHL (NAD(P) dependent 3-beta-hydroxysteroid dehydrogenase NSDHL)
- OXA1L (OXA1L mitochondrial inner membrane insertase)
- PCNA (proliferating cell nuclear antigen)
- PNP (purine nucleoside phosphorylase)
- PSMG1 (proteasome assembly chaperone 1)
- PTGDS (prostaglandin D2 synthase)
- PUF60 (poly(U) binding splicing factor 60)
- RAE1 (ribonucleic acid export 1)
- RNPS1 (RNA binding protein with serine rich domain 1)
- RPN1 (ribophorin I)
- S100A7 (S100 calcium binding protein A7)
- S100A9 (S100 calcium binding protein A9)
- S100P (S100 calcium binding protein P)
- SERBP1 (SERPINE1 mRNA binding protein 1)
- SFN (stratifin)
- SLC27A2 (solute carrier family 27 member 2)
- SLC35F2 (solute carrier family 35 member F2)
- SNRPB (small nuclear ribonucleoprotein polypeptides B and B1)
- STUB1 (STIP1 homology and U-box containing protein 1)
- TGFBR2 (transforming growth factor beta receptor 2)
- TIMM9 (translocase of inner mitochondrial membrane 9)
- TM4SF1 (transmembrane 4 L six family member 1)
- TM9SF3 (transmembrane 9 superfamily member 3)
- TMEM97 (transmembrane protein 97)
- TOX3 (TOX high mobility group box family member 3)
- TUBA4A (tubulin alpha 4a)
- UBE2C (ubiquitin conjugating enzyme E2 C)
- UCP2 (uncoupling protein 2)
- XBP1 (X-box binding protein 1)

Gene list: LJP008 HT29 24H-CGP-60474-10
